Organism: Homo sapiens
Source: Harmonizome dataset CM4AI KOLF21J CRISPRi Gene Perturbation Atlas
Set type: gene perturbation
Association: gene-gene perturbation associations by differential expression of gene A following perturbation of gene B
Measurement: gene expression by RNA-seq

Increased expression (286):
MEIS2, LPIN3, GALNT9, PGBD4, MINAR1, C9orf43, EXOC3L1, GK3, PDGFB, TPTE2, SDR16C5, SLC30A10, RUNDC3B, PP2D1, ZNF225, NCOR1, ADH4, GDPD4, APOL6, C2CD4C, RAC2, EFCAB9, TM6SF1, C6orf163, NDP,
ZBTB16, KYNU, H3-7, EBF3, PRSS27, NHLH1, TDRD6, ZNF441, TEKT5, PARVG, TMPRSS11A, LRRC7, C11orf52, HORMAD2, OR2A42, FER1L6, CD7, ZACN, NAPSA, IQCH, SLC6A1, AKAP14, SACK1A, SERPINA10, IGFL2,
ADGRE3, IL22RA1, RSPH6A, BTC, MS4A6E, CHGB, GUCY2D, B3GALT2, USP50, TDRD1, SHISA7, F2, PFDN4, NUDT18, NPIPA8, PTK6, MMP28, ATOH7, DUSP29, RAPSN, TM4SF20, SLC25A45, AADACL4, SLC16A6, FAM90A1,
NOL4, COL8A1, ADH1A, CC2D2B, C19orf38, KCNRG, SERF1A, KLHL41, SLC22A14, LRTM3, CFAP157, FLACC1, BRME1, PLPP4, ANKRD40CL, GPRASP3, TOMT, SMIM36, RUBCN, OTOF, KY, ALX1, DIPK1C, CFAP97D1, CCDC196,
SPMIP1, CIMAP2, CIROZ, SPMIP3, PRRT1B, LINC02798, TMA7B, CTXND1, ACP7, MYMK, SEPTIN12, DNAAF6, PNLIPRP1, HTRA4, TBX6, MYH15, ZNF775, TLR3, CCDC92, ENY2, CXCL16, CALCA, FCGR2A, TAF6L, AMBP,
TLE6, MRPL34, CP, SPAG4, PLN, SEMA4G, SPRR2F, FMO2, MUSTN1, KLB, PIRT, KCND1, SYT15, WNT9B, GTF2E2, SRP9, ZNF98, LGALSL, KCNS1, AGXT2, P2RY11, EMILIN1, SFRP4, FBXO45, EGR3,
CFAP47, SPATA9, CHRNA6, FAM111A, EPHA10, CTXN1, SPEF2, C2CD4A, DRD3, TBXA2R, HHATL, CRYBB2, CXCR5, NOX3, RNF225, MAP3K19, RNASE11, GML, LAIR1, TCIRG1, HKDC1, CREG2, CBX4, BROX, RIPPLY2,
SCUBE2, EFCAB11, TSPAN19, HLA-A, GPR149, OPTC, ADCY4, ARHGAP40, ADAM12, ZPBP, BEX1, CCDC175, SIDT1, CHST5, SLC25A34, EFCC1, OR13G1, STRAP, MAGED4B, B4GALNT1, TSPYL6, KLHDC8A, TMEM31, CTSF, SLC6A20,
DAW1, CLEC4A, SEL1L2, CSDC2, HMGB4, TRHR, TMC2, NUDT21, GCSAML, GPRC5A, KCNK15, ADAM21, GREM1, IFNK, LRRC38, SYTL4, TRPM5, RERGL, KCNJ13, STARD5, KIF19, SPINT4, DBNDD2, CYP27B1, ETV2,
MYL3, MYL7, RNF39, HIC1, SPAG5, ZNF804B, OR6J1, PMCH, NPB, FAM161B, RUMY1, FITM2, MAPK15, SERPINB12, NFS1, CNTF, PDCL2, MPZL2, FBXO32, MECOM, DNAJB13, ABCG8, DYDC1, CEACAM16, RORC,
NAP1L5, DEFB110, OTC, SPRN, CST4, NXNL1, CCL25, FNTB, CENPU, ENOPH1, EFTUD2, CEP162, NFIA, TXNDC11, CLSTN1, MED18, STAM2, ZNF782, MEX3D, RPS24, PTP4A3, GCNT1, MORN2, PARD6B, PLA2G12A,
H2AZ1, CAMLG, GTF2A2, DEDD, COX5A, IKBIP, DOP1A, NKTR, ABCB6, TSPYL5, ARHGDIA

Decreased expression (101):
- PTPN23 (protein tyrosine phosphatase non-receptor type 23)
- DOC2B (double C2 domain beta)
- IDNK (IDNK gluconokinase)
- STAC3 (SH3 and cysteine rich domain 3)
- EIF4EBP3 (eukaryotic translation initiation factor 4E binding protein 3)
- PLPPR5 (phospholipid phosphatase related 5)
- QPCTL (glutaminyl-peptide cyclotransferase like)
- CDC42SE2 (CDC42 small effector 2)
- PCDHB9 (protocadherin beta 9)
- TRIM11 (tripartite motif containing 11)
- HCRTR1 (hypocretin receptor 1)
- AKAP10 (A-kinase anchoring protein 10)
- RP1L1 (RP1 like 1)
- SPRY4 (sprouty RTK signaling antagonist 4)
- TMEM175 (transmembrane protein 175)
- DRAM2 (DNA damage regulated autophagy modulator 2)
- PCGF1 (polycomb group ring finger 1)
- ZBTB33 (zinc finger and BTB domain containing 33)
- GLRA3 (glycine receptor alpha 3)
- RPL35 (ribosomal protein L35)
- ADAMTSL4 (ADAMTS like 4)
- H2BC10 (H2B clustered histone 10)
- SEPSECS (Sep (O-phosphoserine) tRNA:Sec (selenocysteine) tRNA synthase)
- TGFBI (transforming growth factor beta induced)
- ZC3H11A (zinc finger CCCH-type containing 11A)
- BCAR1 (BCAR1 scaffold protein, Cas family member)
- ZIK1 (zinc finger protein interacting with K protein 1)
- BAK1 (BCL2 antagonist/killer 1)
- CIMAP1D (CIMAP1 family member D)
- PELI3 (pellino E3 ubiquitin protein ligase family member 3)
- TMEM44 (transmembrane protein 44)
- ZNF527 (zinc finger protein 527)
- GPX2 (glutathione peroxidase 2)
- ELAPOR1 (endosome-lysosome associated apoptosis and autophagy regulator 1)
- MYOT (myotilin)
- PRRT1 (proline rich transmembrane protein 1)
- L1CAM (L1 cell adhesion molecule)
- SOX7 (SRY-box transcription factor 7)
- GJA5 (gap junction protein alpha 5)
- CPPED1 (calcineurin like phosphoesterase domain containing 1)
- LRFN2 (leucine rich repeat and fibronectin type III domain containing 2)
- AKR1D1 (aldo-keto reductase family 1 member D1)
- CATSPER4 (cation channel sperm associated 4)
- TMEM17 (transmembrane protein 17)
- S1PR1 (sphingosine-1-phosphate receptor 1)
- TSBP1 (testis expressed basic protein 1)
- PPP1R3D (protein phosphatase 1 regulatory subunit 3D)
- CYP2B6 (cytochrome P450 family 2 subfamily B member 6)
- NRN1L (neuritin 1 like)
- CMTM8 (CKLF like MARVEL transmembrane domain containing 8)
- PLA2G4A (phospholipase A2 group IVA)
- HS3ST1 (heparan sulfate-glucosamine 3-sulfotransferase 1)
- SYAP1 (synapse associated protein 1)
- CAV2 (caveolin 2)
- ABCG2 (ATP binding cassette subfamily G member 2 (JR blood group))
- ZNF3 (zinc finger protein 3)
- BCL6B (BCL6B transcription repressor)
- CLDND1 (claudin domain containing 1)
- WDR3 (WD repeat domain 3)
- MRPS16 (mitochondrial ribosomal protein S16)
- C5orf24 (chromosome 5 open reading frame 24)
- SKA2 (spindle and kinetochore associated complex subunit 2)
- TULP1 (TUB like protein 1)
- ATG16L2 (autophagy related 16 like 2)
- RASSF6 (Ras association domain family member 6)
- ZC3H15 (zinc finger CCCH-type containing 15)
- DAG1 (dystroglycan 1)
- SYT1 (synaptotagmin 1)
- VIPR1 (vasoactive intestinal peptide receptor 1)
- DDAH2 (DDAH family member 2, ADMA-independent)
- CAPNS1 (calpain small subunit 1)
- POU5F2 (POU domain class 5, transcription factor 2)
- ADAM11 (ADAM metallopeptidase domain 11)
- INPP5J (inositol polyphosphate-5-phosphatase J)
- CDC42EP5 (CDC42 effector protein 5)
- LHPP (phospholysine phosphohistidine inorganic pyrophosphate phosphatase)
- NCAM2 (neural cell adhesion molecule 2)
- HGH1 (HGH1 cochaperone)
- ZNF892 (zinc finger protein 892)
- TEX2 (testis expressed 2)
- CEBPG (CCAAT enhancer binding protein gamma)
- ZNF304 (zinc finger protein 304)
- HERC4 (HECT and RLD domain containing E3 ubiquitin protein ligase 4)
- DNMBP (dynamin binding protein)
- MEN1 (menin 1)
- INO80C (INO80 complex subunit C)
- CTDSP1 (CTD small phosphatase 1)
- HSPA1A (heat shock protein family A (Hsp70) member 1A)
- U2AF2 (U2 small nuclear RNA auxiliary factor 2)
- IL1RAPL1 (interleukin 1 receptor accessory protein like 1)
- BUB1B (BUB1 mitotic checkpoint serine/threonine kinase B)
- DNAJC30 (DnaJ heat shock protein family (Hsp40) member C30)
- CHRDL1 (chordin like 1)
- AHR (aryl hydrocarbon receptor)
- SMURF1 (SMAD specific E3 ubiquitin protein ligase 1)
- PLEC (plectin)
- MIDN (midnolin)
- ANKDD1A (ankyrin repeat and death domain containing 1A)
- PPP4R3B (protein phosphatase 4 regulatory subunit 3B)
- UBQLN1 (ubiquilin 1)
- ZBTB45 (zinc finger and BTB domain containing 45)

Set: OSBPL9
oxysterol binding protein-like 9. This gene encodes a member of the oxysterol-binding protein (OSBP) family, a group of intracellular lipid receptors. Most members contain an N-terminal pleckstrin homology domain and a highly conserved C-terminal OSBP-like sterol-binding domain, although some members contain only the sterol-binding domain. This family member functions as a cholesterol transfer protein that regulates Golgi structure and function. Multiple transcript variants, most of which encode distinct isoforms, have been identified. Related pseudogenes have been identified on chromosomes 3, 11 and 12. [provided by RefSeq, Jul 2010] (NCBI Entrez Gene Database, 114883)
